Organism: Homo sapiens
Source: Harmonizome dataset CM4AI KOLF21J CRISPRi Gene Perturbation Atlas
Set type: gene perturbation
Association: gene-gene perturbation associations by differential expression of gene A following perturbation of gene B
Measurement: gene expression by RNA-seq

Increased expression (233):
TRMT61A, TCAP, SNTN, IL21R, SFN, CLDN2, SLITRK1, EPO, NXPE2, APOB, KIF4B, ERICH3, SPRR2F, TSLP, SMPD3, OR2A1, SERPINA10, GJC2, PITX3, GALR3, GSDMA, PLAAT2, PRELP, OR10A6, PDZD9,
CX3CL1, AIFM3, CILP, HCRTR1, IQCJ, DDN, PKD1L1, KRT20, SH3TC1, ZNF467, LDHC, DMRTC1B, NFAM1, TMEM89, LRRC61, HBZ, MUC22, TAS2R10, SLC39A12, ZAP70, NR4A3, RASGRF1, PSCA, KCNE2, TLX3,
GPR26, SLC9C2, FHL5, BIRC3, C1orf141, TDRD9, OCM2, ZNF324B, MRGPRX3, TEX53, OR6F1, ANO3, ADRB3, RDH8, SPMIP10, SPATA25, ARMCX5-GPRASP2, TRIM49B, ABCA8, PDC, FIMP1, TRAPPC3L, PNMA6F, FAM237A, NOTCH2NLB,
PEAK3, ELOA2, CPLANE2, IRAG2, ERVW-1, ROPN1B, OSTN, HNF1B, LGSN, KLHL33, ACTL10, RS1, ISM2, DDC, FAM153A, RNF151, ENPP7, TXLNB, MAP1LC3C, TUBA3D, OR2AT4, GDF9, LRRC72, FRK, TIMD4,
IL1R2, PGA5, TSPO2, PIWIL1, GOLGA7B, VWA5B2, OXGR1, TAF7L, TRIM55, RSPH10B, ENTPD3, VWA3B, ISL2, THBD, ANKS4B, CDRT15L2, CPA4, TBC1D10C, EDN3, EDN1, CST4, POF1B, EHF, TNR, AQP9,
CDHR5, TIGD3, FBXL22, KLK6, C8G, ORM1, IGIP, SERPINB7, KCNA5, ARHGAP40, GAS2L2, EOMES, FOXN1, OR52N4, MYLK2, RGS4, SLCO2B1, IL9R, SPHKAP, POU4F1, PRSS33, OR14J1, NT5C1B, CTSE, PGR,
CFP, NOG, PRSS54, GPBAR1, FGF16, KCNC2, PLA2G4D, LANCL3, ANXA8, GPR17, FUT3, TBC1D26, MAPK11, OR56B1, SMIM22, GCM1, C10orf90, HSF4, TMEM132D, NLRP13, CD8A, CLIC3, NACA2, CDH10, MUSTN1,
ARG1, ATRAID, PLK3, RMND5A, LBR, RBM7, CD109, TUBD1, RPGRIP1, DGKE, CBR4, LPXN, TJP3, SLC14A2, MEGF10-DT, SEPTIN1, DGCR6, PARP10, HMCN2, FILIP1L, POLR1G, AURKB, COPZ1, MMP24OS, H4C13,
CDCP2, DUSP26, SPEF2, DUSP9, ZBTB42, SULT1A2, RAB11FIP5, METTL1, PDE8B, ABL1, HK1, DENND4A, CPHXL2, TVP23B, SV2B, RPAIN, CINP, SHROOM2, C1orf54, SULT4A1, MTA3, ERBB2, BEX2, PPA2, PARD3B,
GNG7, SIRT1, SLC33A1, TXNRD2, CTNND1, CNOT6, PTPRZ1, PPP2R2C

Decreased expression (96):
- ACP3 (acid phosphatase 3)
- CBFA2T3 (CBFA2/RUNX1 partner transcriptional co-repressor 3)
- NAT1 (N-acetyltransferase 1)
- MKX (mohawk homeobox)
- THRSP (thyroid hormone responsive)
- RORC (RAR related orphan receptor C)
- MS4A4E (membrane spanning 4-domains A4E)
- C1orf87 (chromosome 1 open reading frame 87)
- IFT70A (intraflagellar transport 70A)
- PIK3C2G (phosphatidylinositol-4-phosphate 3-kinase catalytic subunit type 2 gamma)
- GRIN2C (glutamate ionotropic receptor NMDA type subunit 2C)
- GPRC5D (G protein-coupled receptor class C group 5 member D)
- LOXL4 (lysyl oxidase like 4)
- LCN10 (lipocalin 10)
- OR6A2 (olfactory receptor family 6 subfamily A member 2)
- PHYHIPL (phytanoyl-CoA 2-hydroxylase interacting protein like)
- MUC20 (mucin 20, cell surface associated)
- TACSTD2 (tumor associated calcium signal transducer 2)
- GTSF1 (gametocyte specific factor 1)
- SMPD1 (sphingomyelin phosphodiesterase 1)
- TMPPE (transmembrane protein with metallophosphoesterase domain)
- UNC5CL (unc-5 family C-terminal like)
- TPPP3 (tubulin polymerization promoting protein family member 3)
- ITGAL (integrin subunit alpha L)
- NPIPB7 (nuclear pore complex interacting protein family member B7)
- ZAR1L (zygote arrest 1 like)
- TMEM225B (transmembrane protein 225B)
- P2RX3 (purinergic receptor P2X 3)
- MTMR11 (myotubularin related protein 11)
- TEKT5 (tektin 5)
- C22orf42 (chromosome 22 open reading frame 42)
- ZXDC (ZXD family zinc finger C)
- LTBR (lymphotoxin beta receptor)
- LASP1 (LIM and SH3 protein 1)
- DMAC2L (distal membrane arm assembly component 2 like)
- CHEK1 (checkpoint kinase 1)
- FIBCD1 (fibrinogen C domain containing 1)
- IMPDH1 (inosine monophosphate dehydrogenase 1)
- MRPL48 (mitochondrial ribosomal protein L48)
- FAM107B (family with sequence similarity 107 member B)
- PLEKHM2 (pleckstrin homology and RUN domain containing M2)
- ARMCX6 (armadillo repeat containing X-linked 6)
- ITFG2 (integrin alpha FG-GAP repeat containing 2)
- PRKCA (protein kinase C alpha)
- SIDT2 (SID1 transmembrane family member 2)
- GULP1 (GULP PTB domain containing engulfment adaptor 1)
- RASD1 (ras related dexamethasone induced 1)
- RAB9B (RAB9B, member RAS oncogene family)
- BOC (BOC cell adhesion associated, oncogene regulated)
- ATXN3 (ataxin 3)
- LARS2 (leucyl-tRNA synthetase 2, mitochondrial)
- TRIM72 (tripartite motif containing 72)
- PTPRN (protein tyrosine phosphatase receptor type N)
- CPED1 (cadherin like and PC-esterase domain containing 1)
- KLK14 (kallikrein related peptidase 14)
- TMEM169 (transmembrane protein 169)
- DYDC2 (DPY30 domain containing 2)
- KLK8 (kallikrein related peptidase 8)
- ZNF221 (zinc finger protein 221)
- CIAO1 (cytosolic iron-sulfur assembly component 1)
- COMMD8 (COMM domain containing 8)
- DIS3L2 (DIS3 like 3'-5' exoribonuclease 2)
- SPTBN2 (spectrin beta, non-erythrocytic 2)
- PRPS2 (phosphoribosyl pyrophosphate synthetase 2)
- ZNF543 (zinc finger protein 543)
- TENM2 (teneurin transmembrane protein 2)
- TMEM191C (transmembrane protein 191C)
- CDH12 (cadherin 12)
- MPPED1 (metallophosphoesterase domain containing 1)
- PGAM2 (phosphoglycerate mutase 2)
- HOMER2 (homer scaffold protein 2)
- SDC3 (syndecan 3)
- KMT5C (lysine methyltransferase 5C)
- ABCB10 (ATP binding cassette subfamily B member 10)
- TMEM68 (transmembrane protein 68)
- UBXN2A (UBX domain protein 2A)
- CD96 (CD96 molecule)
- EIF4G2 (eukaryotic translation initiation factor 4 gamma 2)
- ZRANB2 (zinc finger RANBP2-type containing 2)
- COPS3 (COP9 signalosome subunit 3)
- PYGO2 (pygopus family PHD finger 2)
- KIAA1549L (KIAA1549 like)
- TMEM115 (transmembrane protein 115)
- CIAPIN1 (cytokine induced apoptosis inhibitor 1)
- NUDT16L1 (nudix hydrolase 16 like 1)
- CHID1 (chitinase domain containing 1)
- TOMM34 (translocase of outer mitochondrial membrane 34)
- DR1 (down-regulator of transcription 1)
- MVK (mevalonate kinase)
- PNMA1 (PNMA family member 1)
- OMA1 (OMA1 zinc metallopeptidase)
- BBX (BBX high mobility group box domain containing)
- THBS4 (thrombospondin 4)
- ZNF664 (zinc finger protein 664)
- SCML1 (Scm polycomb group protein like 1)
- NFKBIL1 (NFKB inhibitor like 1)

Gene set: SSH1
slingshot protein phosphatase 1. The protein encoded by this gene belongs to the slingshot homolog (SSH) family of phosphatases, which regulate actin filament dynamics. The SSH proteins dephosphorylate and activate the actin binding/depolymerizing factor cofilin, which subsequently binds to actin filaments and stimulates their disassembly. Cofilin is inactivated by kinases such as LIM domain kinase-1 (LIMK1), which may also be dephosphorylated and inactivated by SSH proteins. The SSH family thus appears to play a role in actin dynamics by reactivating cofilin proteins. Alternatively spliced transcript variants encoding different isoforms have been described for this gene. [provided by RefSeq, Aug 2011] (NCBI Entrez Gene Database, 54434)
